Organism: Homo sapiens
Source: Enrichr library HDSigDB Human 2021
Set type: gene signatures collected for Huntington's disease research
Resource: https://www.hdinhd.org/

Genes (758):
TYMS NUP85 CDT1 ILF3 HLA-DRB5 MRFAP1 H4C9 GBP1 EGR1 HAVCR2 ARAP2 TTC23 PSMB8 BCL2L2 MRPL24 IKZF4 ATP5MC1 ZSCAN26 MTSS1 RBL2 UHRF1 PRKD3 CCR4 SLC17A7 MEF2D
EFTUD2 NT5DC2 KLF12 CDC20 CES1 PLP2 MPZL2 H4C13 TIPE1 PMCH PASK CENPF ATP8B4 RAD51AP1 MB21D2 ZNF274 H4C1 H4C2 HSPA2 ZDHHC13 NR1D2 RSBN1L TPSB2 CXCR5 CDC14B
PTPN22 GBP5 PLK4 UAP1L1 LRPAP1 TAP2 CAMK1 BRWD1 FCER1A C1QC UROD PIK3C2A SLC29A1 CXCL2 C1QB SERP1 H4C11 GALR2 MAST4 URM1 RPS6KA4 TAGAP RBBP5 ETS1 H2AC19
PTTG1 MAN2B1 HNRNPDL RRP9 CEP55 TNRC6C DPP9 TMEM158 PSMD1 ATXN3 TPX2 ETS2 H2AC8 SRRT PTGS2 BLOC1S6 MT3 PSG8 G6PC3 HBE1 TAF7 TKTL1 NFX1 TTYH3 NFYA
HPD TNIK ID2 FOXO1 CLUH PTMS SLC2A8 LGALS9C IL20 MAP3K7CL FXYD7 AMY1B UGCG CD55 H4C4 TNFRSF10C CTPS1 PFKFB3 USP5 CCDC34 SLC25A22 TRA2A TNFSF13B UBE2C BSPRY
EEF1D MELK PLEKHB2 H2AC4 CCM2 DUSP6 VRK3 NUCKS1 LMNB2 SOD2 POLR2J WASH3P CNDP2 SATB1 THBS1 AMY1A FLCN ZNF593 TOP2A H2AC20 SF3B1 SLFN5 ACP5 MAP3K2 HEXIM1
CCNA2 P2RY6 H4C15 PSMD14 TBL1X ZFAND6 RPS21 DHRS4L1 CEACAM6 HAPLN3 POU4F1 APLP2 HBD PPP4R3A E2F2 ERBIN NMT2 GIMAP8 SNX8 PMCHL2 IFI35 HLA-DRB3 LBH RCN1 PARVG
IRAK2 SYNJ2 COTL1 APEX2 PTH2 FEZ1 SOCS2 MRFAP1L1 PLAU SLC38A10 MCM10 ACP2 MMP9 PPBP FADS3 HJURP IL6R AK2 CISH CXCL3 EBNA1BP2 FAF1 ZBTB21 ZKSCAN1 PRKAG2
MXD1 KDM5A SDHAF3 CENPE ARRB1 MED1 NRP1 SLCO2B1 SLC25A20 PPM1B MAD2L1 RENBP CDKN2AIP SAMD3 MRPL15 CNN2 SLC38A7 HSPE1 NAMPT PCYOX1 TNFRSF10D PPP1CB TNFAIP3 H1-3 SOS2
PDE3B CDC14A SRSF5 IGFBP7 CKS2 CD84 TRIP13 PCLAF ZP3 APOC1 HLA-DRB1 TRIP6 DPYSL3 TUBB2B IL27RA NEFH CSTF2 PPARG RPLP1 DHRS4 WNK1 WDR26 CSNK1A1 SBNO2 SYNRG
FEZ2 NDUFS8 THEM6 ATOX1 SH3BGRL2 PRC1 RASSF1 GLYCTK LIMK1 NUSAP1 AUTS2 CEACAM5 MGST2 ARHGAP30 CLEC2D PDE7A HMMR FERMT3 H3C14 POLR1C BUB1B TSPAN7 CASP8 CDKN3 H1-10
DESI1 FCER1G MYADM CAPN7 TPP2 GNG11 PDP1 GNL1 GK5 TSC22D2 THAP1 CYB561A3 GMCL1 PRPF6 ZBTB16 STAB1 RAP1A PTPRC CHTF8 IGF2BP2 GLS LRRFIP1 RASGRP3 ITGB1 RGS12
CTSC HNRNPA3 INSIG1 NUDT21 BLOC1S5 IL2RA RUNX2 KLRC1 CBS SPAG5 ACOT7 ARID4A NXPE3 ZNF644 CXCL10 NTPCR LRCH3 RESF1 GHDC NCAPG RMDN3 SNRPD3 HSD17B14 TRPV2 CTR9
TPSAB1 PUM3 H2BC13 EEF1A2 UBD PSG3 GBP3 MAT2A RFX1 GP1BB CD82 STAMBPL1 ATRX PRORP H2AX DPP3 PSG4 VIRMA IPO4 DNAJC12 LAG3 RNF122 H2AC18 PTTG3P MCM2
TLE4 WTAP EPHB2 RBM12B ST3GAL1 REXO5 FOS H4C16 PRG4 H3C15 RBMS1 FBXO32 PHF3 CRLF3 CEP68 SASH1 CNFN H3C13 NAGPA CKAP2L UHMK1 GAR1 KIF11 CXCL9 USPL1
GLMP OLIG1 CCL8 MYOF PPDPF MYDGF YTHDC1 GMCL2 GINS2 SLC5A3 BCL10 TNPO1 IPO7 HNRNPH1 SLC39A6 DLGAP5 DCUN1D1 DKK3 UBE2B POLE2 SQLE UBAC2 UQCRH LGALS3BP PRXL2B
ATP5MF PTCH1 NOL9 FBLN5 SNRNP25 FUOM TSNAX PDE4B CELF1 FES PSG7 GPR65 HK3 RASSF5 THOP1 SLC5A8 JOSD2 CES1P1 BIRC2 COMMD1 BUB1 AMY1C PCBD1 UBE2T TRGC2
RGS2 THRAP3 EXO1 SNAP23 CDC14C OAF IP6K2 TMEM71 CCNB2 ZBTB40 ACY1 ELMO2 H4C14 NME2P1 KLRC4 SFMBT2 RNH1 ZFP36 POLR2J2 POLR2E ASPM CCNT1 H2BC11 NR1H3 CEACAM1
PSG9 IRF2BP2 BHLHE41 VARS1 PCK2 SAR1B RAD21 GMPPA EPSTI1 JAK2 DUSP3 TUT1 NME2 MARCKSL1 SON FGR AMY2B SHISA2 UTP23 RBP1 ARMCX3 CIITA SERINC3 BATF GALM
RASA2 WDR4 HP1BP3 BPNT1 CXCL1 DCTPP1 FAH CDC42SE2 KLHDC2 IL19 CEACAM7 NDUFV2 LYPD3 PIEZO1 CCNB1IP1 H4C3 CDCA5 HLA-DRB4 DIDO1 HIF1A P2RY10 MCM5 ARID4B ZRANB1 F12
RNF41 MAPKAPK3 FGF9 MLEC NAGLU TOMM40 ENG ATP6V1D TM4SF1 OXNAD1 PHF19 WASH4P CD209 CXCR4 COPRS MXRA7 CENPM DACT3 SERPINB9 SLC5A6 CDK1 ABRAXAS1 MTAP WDR47 MDM4
PMEPA1 ATP2A2 JAK1 G0S2 DSCC1 H1-2 HBB PTMA IL24 EPB41 TASOR TRGC1 WARS1 CD38 CDC42SE1 NBR1 SARS2 GRWD1 ABI3 POGLUT3 UQCRHL B4GAT1 LARS2 TIA1 SLAMF8
CPEB4 CXCL5 CAMK4 CASP8AP2 CTSA GNGT2 KMT2C GNG2 HNRNPAB KIF15 SERPING1 PLCB2 WRNIP1 WASH2P DUSP2 ZMYM5 SUSD1 TBL1Y ITPRID2 DGKA BRI3 MARCHF6 SEC23A CPNE1 MIS18BP1
IL6ST ZNF217 RETREG1 INO80D USP33 CENPA FYTTD1 SPTBN1 MGRN1 KIF1A RAPGEF1 CLEC1A TMEM138 TNFRSF10A ATIC SPIN1 RCN2 TCN2 PPP4R2 G3BP2 PSTPIP2 B4GALT1 H4C5 H4C8 LGALS9B
SPRY1 HPS3 HBG2 DYRK2 POLR2J3 BCLAF3 APOD PTTG2 POLD1 CPT1C PTPN23 C2 HES6 AMY2A HERPUD2 HSPH1 ISOC2 NOP16 KMT5B TOB1 SLC71A1 TMEM25 CDC42EP3 PDE4D ST6GAL1
LY96 SRM DEXI AFF4 PKMYT1 H3-3A CTNNAL1 PAXBP1 CDCA7 NDN CCNC CPA3 RMI2 DTL TNFRSF10B SH3YL1 HLA-DOA TTF2 ARHGAP10 KLF10 PHF20L1 WASH6P DUS3L SYTL2 UBE2H
H3-5 UBE2S PLA2G7 IRF9 POLQ PMCHL1 SOX4 UBE2D2 MAPK13 GNL3L NME1-NME2 PEPD FASTKD1 CD44 FBP1 UTRN CHCHD6 LHFPL2 TNRC6B TOPORS DERPC SF1 DHRS4L2 DUSP1 PID1
METTL26 CCSER2 AURKB KLHL24 SLC37A2 CDCA8 SMARCC2 FAM76B KNTC1 TRIM21 N4BP2 MCM4 VAMP5 PSME2 TANK STAT1 CTNNB1 TK1 SGO2 ACAP2 SLC9A9 ALG8 NR2C2AP KCNA3 FBXO6
AMD1 GTF2A1 CXCL6 CTSZ GPX3 WASHC1 HEMK1 AMFR AGO2 TRIM23 MICOS13 PSG6 KIF20A HBG1 RPS6KA3 CAVIN2 H4C12 PSG1 GBGT1 GBP2 NUFIP2 STK17B SPTLC1 TNFSF13 FYN
VNN1 CD46 MRPL12 NRROS TMEM236 SLC39A11 H4C6 GIT2 LYPLA1 CDCA2 CKS1B IGSF6 N4BP2L2 BCL2L1 FBXO9 PBK NECTIN3 C1QA CHGB DDIT4 CCNF STXBP3 TSC22D1 LAP3 PPP3CA
LGALS9 TBL1XR1 H2BC5 LRP8 OLIG2 JCHAIN DHRS13 FIS1

Gene set: HDACi-106 Treated PBMCs From Friedreich Ataxia Patients Vs Controls GSE30933
Study: GSE30933
